Organism: Homo sapiens
Source: Enrichr library HDSigDB Human 2021
Set type: gene signatures collected for Huntington's disease research
Resource: https://www.hdinhd.org/

Genes (1891):
AAGAB AAR2 AATF ABCC4 ABCE1 ABCF2 ABCF2-H2BK1 ABHD17B ABHD2 ABHD4 ABHD5 ABITRAM ABLIM2 ABTB1 ACIN1 ACOT13 ACSL4 ACTC1 ACTL6A ACTR1A ACTR3 ACTR6 ADAM17 ADAMTS17 ADAMTS4
ADCK2 ADGRL4 ADI1 ADK ADM ADPRS ADRM1 ADSS2 AEBP1 AEN AGO2 AGPAT2 AGT AGTRAP AHCY AHSA1 AIF1 AIP AKAP8L AKIRIN2 AKR1C1 AKR1C2 AKR1C3 AKR1C4 ALDH18A1
ALDH1A3 ALG3 ALKBH1 ALKBH2 ALOX5AP ALPK1 AMD1 AMFR AMPD3 ANGPTL7 ANKRD1 ANKRD27 ANKRD37 ANKRD49 ANKRD54 ANXA11 ANXA2 ANXA2P2 ANXA4 ANXA5 AOX1 AP1AR AP1M1 AP2S1 APEH
APEX2 APMAP APOD APOL1 APOL2 APOLD1 APRT AQP3 AREG ARF1 ARF4 ARFGAP3 ARID5A ARL6IP5 ARL8B ARPC1B ARPC5 ARRDC2 ARRDC3 ASCC2 ASNS ASNSD1 ASRGL1 ATAD2 ATF1
ATF3 ATG101 ATG12 ATG16L1 ATIC ATOH8 ATOX1 ATP13A3 ATP1A1 ATP1B3 ATP6V0B ATP6V0E1 AUP1 AVEN AVPI1 AZI2 B2M B3GAT3 B3GNT5 B4GALT3 B4GALT5 BACE2 BACH1 BAD BAG1
BAG2 BAG3 BAHD1 BAX BAZ1A BBS10 BCAP31 BCAR1 BCL2L1 BCL6 BCL7B BECN1 BFAR BHMT2 BIN3 BIRC3 BLOC1S2 BLOC1S4 BLVRB BMERB1 BNIP1 BOD1 BOD1L2 BRAP BRI3
BRIX1 BRK1 BRMS1 BRMS1L BSCL2 BTG1 BUD23 BUD31 BZW1 C1QA C1QB C1QC C1R C3AR1 C4A C4B C4B_2 C5AR1 CA12 CACHD1 CALCOCO2 CALM2 CALR CALU CAMSAP2
CANT1 CANX CAP1 CAPNS1 CAPZB CARD6 CARS1 CASP3 CASP4 CASP5 CASP7 CAST CBFB CBLB CBLL1 CBLL2 CCDC107 CCDC117 CCDC124 CCDC126 CCDC137 CCDC32 CCDC47 CCDC59 CCDC71L
CCDC86 CCNDBP1 CCNE1 CCNQ CCT2 CCT3 CCT4 CCT5 CCT6A CCT7 CD14 CD151 CD163 CD209 CD2BP2 CD320 CD53 CD55 CD63 CD68 CDC123 CDC37L1 CDC42EP4 CDC7 CDK11A
CDK11B CDK2 CDK2AP2 CDK4 CDKN1A CDYL CEBPB CEBPD CEMIP2 CENPV CENPX CEP20 CEP76 CERS2 CERS6 CES4A CFAP298 CFAP36 CFB CFL1 CGAS CGREF1 CGRRF1 CHAC1 CHAC2
CHAF1B CHCHD5 CHD1 CHI3L1 CHMP1B CHMP2A CHMP2B CHMP5 CHORDC1 CHRFAM7A CHRNA7 CHST1 CHST3 CHTF8 CHUK CHURC1 CIAO2B CIB1 CINP CISH CKLF CKS2 CLDN5 CLIC1 CLIC4
CLP1 CLPP CLPTM1 CLPTM1L CLTB CMPK1 CMSS1 CMTM7 CNBP CNIH1 CNIH4 CNN3 CNOT12 CNOT8 CNPPD1 CNPY3 CNR1 COA7 COA8 COASY COG2 COG4 COLGALT1 COMMD6 COMP
COMT COPE COPS3 COPS6 COPZ2 COQ10B CORO1C COTL1 COX14 CP CPM CPNE8 CPSF3 CPSF4 CR1 CR1L CREB3 CREBRF CRK CRLF3 CRLS1 CRTC2 CRY1 CSGALNACT2 CSNK1A1
CSNK1D CSRNP1 CSRNP2 CST3 CTNNAL1 CTNS CTPS1 CTSB CTSD CTSH CTSL CTSS CTSV CWC25 CXCR4 CYP19A1 CYP1B1 CYP3A5 CYRIA CYSTM1 CYTH2 DAD1 DAGLB DAP3 DAPK3
DAXX DAZAP1 DAZAP2 DCAF12 DCAF13 DCAF4 DCAF4L1 DCAF4L2 DCTN2 DCXR DDIT4 DDX10 DDX18 DDX21 DDX23 DDX27 DDX39A DDX47 DDX49 DDX54 DDX59 DEDD DEGS1 DENND4A DEPP1
DERA DERL1 DERL2 DERPC DES DHPS DHRS7 DHX15 DHX37 DIAPH1 DIMT1 DKC1 DLG5 DLL4 DNAAF2 DNAJA1 DNAJA3 DNAJB11 DNAJB6 DNAJB9 DNAJC1 DNAJC12 DNAJC8 DNM2 DNPEP
DNTTIP2 DPAGT1 DPH2 DPH3 DPH3P1 DPH5 DPM2 DPP3 DPP9 DRAP1 DRG1 DRG2 DTX3L DUS1L DUSP13B DUSP14 DUSP22 DUSP23 DUSP8 DYNC1LI1 DYNLT1 DYNLT3 E2F3 E2F4 E2F6
EAPP EBNA1BP2 ECHDC3 ECSIT ECT2 EDEM2 EDEM3 EDF1 EDN1 EDNRB EEF1AKMT1 EEPD1 EFNA1 EFNA4 EFNA5 EFNB1 EFTUD2 EGF EGLN3 EHD4 EIF1 EIF1B EIF2A EIF2AK3 EIF2B2
EIF2B4 EIF2D EIF2S1 EIF3B EIF3D EIF3E EIF3G EIF3H EIF3I EIF3M EIF4A1 EIF4A2 EIF4A3 EIF4E EIF4EBP1 EIF6 ELF1 ELK1 ELL2 ELMOD1 ELOF1 ELOVL1 EMC3 EMC6 EMC7
EMC8 EMD EMG1 ENAH ENO1 ENPP2 ENTR1 ENY2 EPHX1 ERAP1 ERCC1 ERGIC3 ERH ERI3 ERLIN1 ERO1A ERO1B ERRFI1 ESRRA ESYT2 ETF1 ETS2 ETV5 ETV6 EVI2A
EXOC3 EXOC8 EXOSC1 EXOSC5 EXT2 EZH2 EZR F13A1 F2RL3 F3 FADS1 FADS3 FAM107A FAM124B FAM177A1 FAM216A FAM219A FAM32A FAM50A FAM89A FAM89B FANCE FASN FAU FBL
FBXO10 FBXO25 FBXO30 FBXO31 FBXO5 FBXW5 FCER1G FCGR2A FCGR3A FCGR3B FDXACB1 FEM1B FGF9 FIS1 FKBP4 FKBP5 FKBP8 FLII FLOT1 FLOT2 FLVCR2 FNBP1L FNDC3B FNDC4 FOLR2
FOLR3 FOSL2 FOXO1 FOXO3 FPR1 FRMD8 FRMD8P1 FTSJ1 FUNDC2 FURIN FYTTD1 G3BP1 GABARAPL1 GABARAPL3 GABPB1 GADD45A GADD45B GADD45G GADD45GIP1 GAL GALNT15 GART GAS2L3 GAS6 GATAD2A
GATC GATM GBP4 GBP7 GCC1 GCH1 GCLM GCNT2 GCNT4 GDF15 GDI2 GEM GEMIN4 GEMIN6 GET3 GET4 GFUS GGH GGPS1 GIMAP5 GIT1 GJA1 GKAP1 GLA GLIPR1
GLIS3 GLRX GLRX2 GLUL GMDS GMEB1 GMFG GMPPA GMPS GNA13 GNB2 GNG12 GNG5 GNG5B GNL2 GNL3 GNPAT GNPDA1 GNPNAT1 GOLGA5 GOLGA7 GOLPH3 GOLT1B GON7 GPN1
GPR137B GPR146 GPS1 GPX2 GPX3 GPX4 GRAMD1A GRPEL1 GRWD1 GSK3A GSR GSTO1 GSTP1 GTF2A2 GTF2B GTF2E2 GTF2H1 GTF2IRD1 GTF3A GTPBP1 GTPBP4 GUK1 H2AX H2AZ1 H2BC13
HACL1 HAT1 HAUS1 HAUS2 HAUS6 HBP1 HCFC2 HCK HDGF HEATR1 HECTD3 HERC4 HES1 HES6 HEXB HGS HIF1A HILPDA HINFP HINT1 HK2 HM13 HMGB3 HMOX1 HNRNPAB
HNRNPF HNRNPL HOOK3 HOXC10 HOXC9 HP HPR HS6ST3 HSBP1 HSCB HSD17B10 HSD17B11 HSD3B7 HSP90B1 HSP90B2P HSPA13 HSPA1B HSPA5 HSPB1 HSPB8 HSPE1 HSPH1 HTATIP2 HYAL2 HYOU1
IARS1 ICAM1 ICAM2 IER5 IFI30 IFITM1 IFITM2 IFITM3 IFNGR1 IFNGR2 IFRD1 IFRD2 IGFBP3 IGFBP4 IGFBP7 IKBIP IL10RB IL12RB2 IL18 IL1R1 IL1RAP IL24 IL33R IL6R IL6ST
ILF2 IMP4 IMPA2 IMPDH2 INHBB INPP5K INTS10 INTS12 INTS13 INTS6 INTS8 IP6K3 IPMK IPO4 IPO5 IPO7 IQCB1 IRAK1 IRAK2 IRAK3 IRAK4 IRF2BPL IRS2 ISG20L2 ISY1
ISY1-RAB43 ITCH ITGA10 ITGA5 ITGB1BP1 ITPKC ITPRIP ITSN2 IVNS1ABP JAGN1 JMJD6 JOSD1 JPT1 JTB KANSL2 KARS1 KATNA1 KBTBD8 KCMF1 KCNAB2 KCNK15 KCTD2 KCTD20 KCTD5 KDSR
KEAP1 KHDRBS3 KIAA0040 KICS2 KLC2 KLF6 KLF9 KLHL21 KLHL23 KLHL30 KLHL40 KLHL5 KLHL8 KPNB1 KRCC1 KRTAP19-1 KRTAP19-3 KRTAP19-5 KRTAP19-6 KRTCAP2 KXD1 LAGE3 LAMTOR5 LAPTM5 LATS2
LAYN LBHD1 LBP LCP1 LDLR LDLRAD3 LGALS8 LILRA1 LILRA2 LILRA3 LILRA4 LILRA6 LILRB1 LILRB2 LILRB5 LIMS1 LIN37 LIPA LITAF LIX1L LMAN2 LMNB1 LMO4 LONRF1 LONRF3
LOX LPAR1 LRFN3 LRIF1 LRP10 LRRC59 LRRC8A LSG1 LSM10 LSM2 LSM7 LTBR LTV1 LY96 LYAR LYRM4 LYVE1 MACIR MACROH2A1 MAD2L2 MAF1 MAFF MAFK MAK16 MAN2A2
MANEA MANF MANSC1 MAP1LC3B MAP1LC3B2 MAP3K5 MAPK12 MAPK3 MAPKAPK3 MAPRE1 MAPRE3 MARCHF3 MARS1 MAZ MCFD2 MCM7 MCMBP MCOLN1 MCTP1 MCU ME1 MEA1 MED11 MED16 MED21
MED28 MED31 MED8 MEDAG MERTK METTL1 METTL22 MFGE8 MFSD12 MGAT1 MGST1 MICAL2 MICOS13 MID1IP1 MIEN1 MIER1 MIF MIF4GD MIIP MIOS MIS12 MITD1 MKNK2 MLX MMP14
MMP3 MMP8 MMRN1 MNDA MOB1A MOCOS MOCS1 MORF4L2 MPDU1 MPZL2 MRAS MRPL11 MRPL14 MRPL17 MRPL18 MRPL22 MRPL23 MRPL24 MRPL32 MRPL33 MRPL37 MRPL38 MRPL53 MRPL9 MRPS12
MRPS15 MRPS18A MRPS23 MRTO4 MSANTD3 MSANTD3-TMEFF1 MSN MSR1 MT1X MT2A MT4 MTA2 MTFR1 MTHFD2 MTMR14 MTMR6 MTRR MVP MXI1 MYDGF MYG1 MYNN NAA10 NAA11 NAA15
NAA20 NAA38 NABP1 NAF1 NAMPT NANS NAP1L1 NAT10 NAT9 NAXE NCBP2 NCBP2AS2 NCBP2L NCK1 NCKAP1 NCOA7 NDEL1 NDUFA11 NDUFA13 NDUFA2 NDUFB9 NDUFS5 NECAP1 NEDD9 NELFE
NENF NETO2 NEU1 NFE2L2 NFIL3 NFKB1 NFKB2 NFKBIA NFKBIB NGDN NHEJ1 NIFK NIP7 NKIRAS1 NLE1 NME1 NME1-NME2 NME2 NME2P1 NMI NMRK1 NMT1 NNMT NOA1 NOB1
NOC2L NOC3L NOCT NOG NOL10 NOL11 NOLC1 NOP10 NOP14 NOP16 NOP2 NOP56 NOP58 NPAS2 NPC1 NPEPPS NPLOC4 NPTX2 NR1H2 NR2C2AP NR4A3 NRBF2 NRBP1 NRIP1 NSF
NSMAF NSMCE1 NSMCE3 NTAQ1 NTMT1 NUBP2 NUDCD1 NUP35 NUP88 NUP98 NUPR1 NXT1 OAZ1 ODC1 OLFM1 OR5D14 OR6N2 ORC5 ORMDL2 OSER1 OSMR OSTM1 P2RX5 P4HA1 PA2G4
PAICS PAK1IP1 PAM16 PAPOLA PAPSS2 PARP9 PCBP1 PCGF1 PCGF5 PCID2 PCMT1 PCNA PCNP PCNX4 PCSK1 PCTP PDCD6IP PDCL3 PDE4B PDE6D PDK4 PDPN PDRG1 PDS5A PEA15
PECAM1 PEDS1 PEDS1-UBE2V1 PEF1 PELI3 PEMT PES1 PEX5 PFDN2 PFDN5 PFDN6 PFKFB3 PFKP PFN1 PGAM5 PGAP6 PGD PGM3 PHC2 PHF1 PHF11 PHF5A PHLDA1 PHLDA3 PHPT1
PHTF1 PI4K2A PI4KB PIGH PIGT PIGW PIH1D1 PIK3R3 PIM1 PINX1 PIP4P1 PIP4P2 PITPNA PITPNB PITRM1 PKIG PLA1A PLA2G15 PLA2G2A PLAAT3 PLAUR PLEKHA1 PLEKHJ1 PLEKHO1 PLIN2
PLIN3 PLLP PLOD2 PLP2 PLPBP PLPP1 PLSCR1 PLTP PLVAP PNO1 PNP PNPLA8 PNRC1 POC1A POC1B POLD2 POLD3 POLE4 POLR1B POLR1C POLR1D POLR1E POLR1H POLR2F POLR2H
POLR2I POLR2J POLR2J2 POLR2J3 POLR3D POLR3E POLR3GL POMGNT1 POMP POMT2 POP7 POR POSTN PPA1 PPAN PPAN-P2RY11 PPARD PPAT PPCS PPIA PPIB PPID PPIL1 PPM1G PPP1CA
PPP1R11 PPP1R15B PPP1R18 PPP1R1A PPP1R27 PPP1R7 PPP2R2A PPP3CC PPP4C PPP4R2 PPRC1 PQBP1 PRCC PRDM4 PRDX1 PRDX4 PRDX6 PRELID3B PRELP PRG4 PRKAB1 PRKAR1A PRMT3 PRMT5 PRNP
PROS1 PRPF4 PRPS1 PRPS1L1 PRR13 PSAP PSMA1 PSMA2 PSMA3 PSMA5 PSMA7 PSMB1 PSMB2 PSMB3 PSMB4 PSMB5 PSMB6 PSMB7 PSMB8 PSMB9 PSMC2 PSMC3 PSMC4 PSMC5 PSMD11
PSMD13 PSMD14 PSMD2 PSMD3 PSMD5 PSMD7 PSMD8 PSME1 PSME3 PSMG1 PSMG2 PTP4A3 PTPN1 PTPN12 PTPN9 PTPRU PTRH1 PTRH2 PTTG1 PTTG1IP PTTG2 PTTG3P PTX3 PUM3 PUS3
PUS7 PVR PWP2 PWWP2B PXDC1 PXK PYGL PYHIN1 R3HDM4 RAB15 RAB1A RAB23 RAB27A RAB29 RAB31 RAB32 RAB35 RAB3IP RAB5C RAB8A RAB8B RABAC1 RABIF RACK1 RAD1
RAD21 RAD23A RAE1 RAF1 RALB RALGDS RALY RAN RANBP9 RANGAP1 RAP1A RAP1B RAP1BL RARA RARRES1 RARRES2 RASD1 RASGEF1B RASL11A RASSF3 RASSF5 RB1CC1 RBBP4 RBBP5 RBBP8
RBM14 RBM14-RBM4 RBM7 RBPMS RCC1 RCC2 REEP3 RELA RELB RFC2 RFFL RFK RGS1 RGS16 RGS19 RHBDD2 RHBDF2 RHEB RHOA RHOB RHOC RHOD RHOG RHOU RINT1
RIOK1 RIOK3 RIOX2 RIPK1 RMC1 RNASE2 RNASE3 RNASE6 RND3 RNF114 RNF130 RNF167 RNF181 RNF19A RNF19B RNF41 RNH1 RNPS1 RORC RPA1 RPA2 RPF1 RPF2 RPGR RPL13
RPL15 RPL17 RPL18 RPL27A RPL28 RPL35A RPL36A RPL36AL RPL4 RPL8 RPL9 RPN1 RPN2 RPP21 RPP25 RPP38 RPS15A RPS16 RPS18 RPS19BP1 RPS2 RPS20 RPS23 RPS24 RPS25
RPS27L RPS29 RPS4X RPS6 RPUSD4 RRAD RRAS RRM2B RRN3 RRN3P2 RRP12 RRP15 RRP8 RRP9 RRS1 RSBN1 RSL1D1 RSL24D1 RUNDC1 RUNX1 RUVBL2 RWDD1 RXRB RYK S100A16
S100A7 S100A7A S100A7P3 S100A8 S100A9 S1PR1 SAA1 SAA2 SAA4 SAMHD1 SAP18 SAP30BP SARS1 SAT1 SAV1 SBNO2 SCAMP2 SCHIP1 SCYL1 SDC4 SDE2 SDF2 SDF2L1 SDHAF2 SEC11C
SEC13 SEC22B SEC24C SEC24D SEC61G SECISBP2 SEH1L SELENOF SELENOI SELENOK SELENOM SELENOS SENP3 SEPHS2 SEPTIN10 SEPTIN7 SERP1 SERPINA1 SERPINA3 SERPINB1 SERPINB8 SERPINC1 SERPINE1 SERPINF2 SERTAD1
SESN2 SF3A1 SF3B3 SF3B5 SFMBT1 SGF29 SGMS2 SH3BGRL2 SH3BP5 SH3RF1 SHKBP1 SHMT2 SHQ1 SIAH2 SIK1 SIK2 SIL1 SINHCAF SIRAL1 SIRPA SIX2 SKAP2 SLA SLBP SLC15A4
SLC16A4 SLC16A6 SLC19A2 SLC1A3 SLC1A5 SLC20A1 SLC22A3 SLC22A4 SLC22A5 SLC25A19 SLC25A26 SLC25A28 SLC25A32 SLC25A33 SLC27A4 SLC2A14 SLC2A3 SLC31A2 SLC35C1 SLC35F6 SLC36A4 SLC37A1 SLC39A1 SLC39A14 SLC39A8
SLC3A2 SLC43A2 SLC43A3 SLC4A2 SLC50A1 SLC5A6 SLC61A1 SLC66A2 SLC71A1 SLC7A5 SLC7A8 SLC9B2 SLCO4A1 SLFN5 SLPI SMAP1 SMAP2 SMARCB1 SMIM12 SMIM3 SMNDC1 SMPD2 SMPDL3A SMTNL2 SNAI1
SNAI2 SNAPC5 SND1 SNN SNRNP40 SNRNP48 SNRPB SNRPD1 SNX15 SNX5 SNX6 SOAT1 SOCS2 SOCS3 SOCS4 SOD2 SOX17 SPA17 SPARCL1 SPART SPAST SPCS3 SPG21 SPIRE1 SPOCK1
SPON1 SPP1 SPR SPRING1 SPSB1 SPSB3 SPTB SPTLC1 SPTSSA SPTY2D1 SQOR SQSTM1 SRA1 SRGN SRP19 SRP68 SRPK1 SRPRB SRPX SRSF3 SRXN1 SSH1 SSNA1 SSR2 SSR4
SSRP1 SSU72 ST6GAL1 ST6GALNAC3 STAM2 STARD10 STARD3 STAT3 STAT5A STC1 STC2 STEAP2 STEAP4 STIP1 STK17B STK3 STK40 STOM STOML2 STRN3 STX12 STX3 STX5 STX8 SUMF2
SUMO1 SUN2 SYF2 SYNGR2 SYS1 SZRD1 TADA2A TAF10 TAF1B TAF1D TAF5L TAF7 TAGLN TAGLN2 TALDO1 TANGO2 TANK TAP1 TAX1BP1 TBC1D10A TBC1D15 TBC1D22B TBCE TBK1 TBL3
TBPL1 TCEAL3 TCEAL5 TCIM TCP1 TDG TDP2 TEAD2 TEAD3 TEX10 TEX30 TFB2M TFE3 TFG TFIP11 TFPT TGFBI TGIF1 TGM2 TGS1 THAP1 THAP11 THBD THBS1 THBS2
THG1L THNSL2 THOC6 THOC7 TIGD3 TIMM10 TIMM44 TIMM8B TIMM9 TIMP1 TIMP4 TINF2 TIPARP TIPE3 TKT TLE1 TLR2 TM9SF1 TMBIM1 TMCC3 TMCO1 TMED5 TMEFF1 TMEM100 TMEM102
TMEM120A TMEM138 TMEM140 TMEM147 TMEM165 TMEM176A TMEM176B TMEM183A TMEM183BP TMEM184B TMEM230 TMEM255B TMEM258 TMEM43 TMEM45A TMEM60 TMEM81 TMEM87A TMF1 TMSB10 TMUB1 TNFRSF10A TNFRSF10B TNFRSF10C TNFRSF10D
TNFRSF12A TNFRSF1A TNIP1 TNIP2 TOLLIP TOMM22 TOR1AIP2 TOR1B TOR3A TP53 TP53RK TPST2 TRAF3IP2 TRAF7 TRAPPC3 TRAPPC4 TRAPPC5 TREM1 TRIM21 TRIM25 TRIM27 TRIM28 TRIM62 TRIM63 TRIP10
TRIR TRIT1 TRMT1 TRMT10A TRMT112 TRMT6 TSC22D3 TSPAN12 TSPAN13 TSPAN15 TSPAN5 TSPYL2 TSR1 TTC13 TTC33 TTC39B TTC39C TTC9C TTF2 TTI2 TTPAL TUBA1B TUBA1C TUBA4A TUBB4B
TUBD1 TUBG1 TUSC2 TWF1 TWNK TXLNG TXNDC11 TXNDC12 TXNDC5 TXNL1 TXNL4A TXNL4B TXNRD1 U2AF2 UBA2 UBAC2 UBALD2 UBAP1 UBASH3B UBC UBE2D3 UBE2E1 UBE2E3 UBE2F UBE2J1
UBE2J2 UBE2M UBE2Q1 UBE2Q2 UBE2W UBE2Z UBIAD1 UBQLN1 UBQLN4 UBR7 UBTD1 UBXN1 UBXN4 UBXN6 UBXN8 UCHL1 UCK2 UEVLD UFC1 UFD1 UGCG UGDH UHRF2 UIMC1 ULK1
UNG UQCC2 UQCC3 UQCR11 URB2 USE1 USF1 USP1 USP31 USP39 USP5 USPL1 UTP14A UTP14C UTP18 UTP4 UTP6 UXT VAMP5 VAMP8 VARS1 VDR VIPR2 VMP1 VPS26C
VPS37A VPS4A VPS72 VRK2 VRK3 VSIG4 WBP11 WBP1L WBP2 WDCP WDR12 WDR3 WDR46 WDR74 WDR83OS WIPI1 WNT7B WTAP WWTR1 XBP1 XIRP1 XPO5 XPOT XRN2 YAF2
YARS1 YBX3 YEATS4 YIF1A YIPF1 YKT6 YPEL5 YTHDF1 YWHAE YWHAH YWHAQ ZBTB11 ZBTB2 ZBTB21 ZBTB35 ZC3H12A ZC3H7A ZCCHC2 ZDHHC13 ZDHHC16 ZDHHC18 ZDHHC20 ZDHHC9 ZFAND2B ZFAND5
ZFAND6 ZFP36L1 ZMPSTE24 ZNF143 ZNF267 ZNF274 ZNF354A ZNF410 ZNF473 ZNF593 ZNF598 ZNF622 ZNHIT1 ZPR1 ZSCAN21 ZYX

Gene set: Genes Down-Regulated In Myotonic Dystrophy 2 Markers In Human Skeletal Muscle GSE48828
Study: GSE48828
